Gallic acid (hydrate)_NCI-H596
Homo sapiens, Harmonizome dataset Tahoe Therapeutics Tahoe 100M Perturbation Atlas

Gallic acid (hydrate) perturbation in NCI-H596 cell line (Tahoe Therapeutics)

Set type: drug perturbation
Association: gene-drug perturbation associations by differential expression of gene following drug perturbation
Measurement: gene expression by RNA-seq

Increased expression (100):
AKAP12, VIM, ASPH, PDE4D, NRG3, TMSB10, PITPNC1, TAS2R14, RPL11, RACK1, SYT1, ARIH1, COL5A2, SPTBN1, IMMP2L, ADAMTS6, THSD4, PDE10A, RPL30, FRMD4A, TM9SF3, BPTF, SRRM2, IFI16, RPS24,
PRELID2, NAV1, MAML3, MAP1B, NAP1L1, EPC1, RPS19, RNF213, FAM13A, GBE1, TPT1, LMNA, GRB10, EEF2, VEGFA, MDM2, ANKRD28, PNISR, APBB2, RSL24D1, PHLDA1, NALF1, UBE2K, MON2, ATXN1,
PRSS23, CDH13, ZCCHC7, RPS25, LRRFIP1, NCOA2, SOS1, FOXP1, CALD1, DST, TBC1D22A, ANKRD11, HNRNPC, RBMS3, RAB1A, DOCK5, NSD2, CREBBP, FBXL7, BRD4, ATF6, XPO1, CCSER1, TAF1B, S100A6,
DHRSX, TTC17, MEIS2, RPL37A, NHS, TXNRD1, TTC3, HNRNPA1, GLG1, FN1, RPS6KC1, HMGA2, AHR, ZSWIM6, AKT3, DNAJC5, HSP90AA1, RPS5, PRRC2C, OSMR, NF1, FTH1, PTPRM, SPAG9, FRMD5

Decreased expression (100):
ITGB1, EGFR, YWHAZ, MYO6, CD2AP, MYO1D, NCOA1, HYCC1, GPC6, GPRC5A, TRIO, DLG1, SLC5A3, TRPS1, ANKHD1, PDE8A, VMP1, FHIP1A, MARCHF6, PNN, ARHGAP29, ASCC3, FOXO3, HDAC9, PFN1,
TSC22D2, RTN4, SLMAP, KDM3A, ZNF148, DDX17, LUC7L3, PAN3, MAP4, COL1A2, NEDD4L, ZFAND3, RPL4, LRBA, FAT1, BCAR3, EIF4A1, SNX9, CTNND1, RAB7A, RICTOR, UBR5, RABGEF1, LRCH3, PIAS1,
ARHGAP32, SMURF1, KDM6A, NFAT5, SLC8A1, CNOT2, USP34, RPL32, SYNGAP1, YBX3, PABPC1, VPS41, KDM4C, CDC27, IGF2BP2, SBF2, EIF4G2, ZMYM2, NIPBL, MYO1E, RNF149, TRA2A, MAP3K2, NRIP1, PATJ,
HSPA5, PEG10, MYCBP2, BTAF1, USP53, RB1CC1, ARID4B, EIF2AK2, SLC25A37, PPP3CA, SLTM, KMT2E, SMYD3, IQGAP1, PLOD2, MKLN1, TPM4, KCMF1, ARRDC3, RPL8, PCBP2, PPFIA1, GOLGA4, NDRG1, ITPRID2
